# Prestwick-857-4980

Organism: Homo sapiens
Source: Harmonizome dataset CMAP Signatures of Differentially Expressed Genes for Small Molecules
Set type: small molecule perturbation
Association: gene-small molecule associations by differential expression of gene following small molecule perturbation
Measurement: gene expression by microarray

Increased expression (98):
- EPHA1 (EPH receptor A1)
- ARTN (artemin)
- ARVCF (ARVCF delta catenin family member)
- TBC1D1 (TBC1 domain family member 1)
- NELL2 (neural EGFL like 2)
- KIT (KIT proto-oncogene, receptor tyrosine kinase)
- SOX18 (SRY-box transcription factor 18)
- TRIO (trio Rho guanine nucleotide exchange factor)
- EFR3B (EFR3 homolog B)
- MBD2 (methyl-CpG binding domain protein 2)
- PRB1 (proline rich protein BstNI subfamily 1)
- FGF16 (fibroblast growth factor 16)
- LIME1 (Lck interacting transmembrane adaptor 1)
- SMAD3 (SMAD family member 3)
- PDGFA (platelet derived growth factor subunit A)
- SEMA3B (semaphorin 3B)
- SSX1 (SSX family member 1)
- ENO3 (enolase 3)
- ZNF688 (zinc finger protein 688)
- WDFY3 (WD repeat and FYVE domain containing 3)
- CFHR4 (complement factor H related 4)
- IGHM (immunoglobulin heavy constant mu)
- SNAPC5 (small nuclear RNA activating complex polypeptide 5)
- PCDHB13 (protocadherin beta 13)
- WDTC1 (WD and tetratricopeptide repeats 1)
- HYAL3 (hyaluronidase 3)
- PLAU (plasminogen activator, urokinase)
- MAP2 (microtubule associated protein 2)
- LEPR (leptin receptor)
- OBSL1 (obscurin like cytoskeletal adaptor 1)
- NR2F1 (nuclear receptor subfamily 2 group F member 1)
- ICA1 (islet cell autoantigen 1)
- OR2B6 (olfactory receptor family 2 subfamily B member 6)
- NME5 (NME/NM23 family member 5)
- RPL10L (ribosomal protein L10 like)
- FSCN1 (fascin actin-bundling protein 1)
- TSBP1 (testis expressed basic protein 1)
- NNAT (neuronatin)
- IDS (iduronate 2-sulfatase)
- CHN2 (chimerin 2)
- ANG (angiogenin)
- CD5 (CD5 molecule)
- RBM5 (RNA binding motif protein 5)
- ARHGAP4 (Rho GTPase activating protein 4)
- SORBS2 (sorbin and SH3 domain containing 2)
- ZFP36L2 (ZFP36 like 2 zinc finger CCCH-type)
- PDLIM7 (PDZ and LIM domain 7)
- CHRNB1 (cholinergic receptor nicotinic beta 1 subunit)
- SLC22A14 (solute carrier family 22 member 14)
- MMP13 (matrix metallopeptidase 13)
- CEP41 (centrosomal protein 41)
- VWA5A (von Willebrand factor A domain containing 5A)
- CBFA2T2 (CBFA2/RUNX1 partner transcriptional co-repressor 2)
- TUBA4B (tubulin alpha 4b)
- NYX (nyctalopin)
- SELPLG (selectin P ligand)
- TBC1D22A (TBC1 domain family member 22A)
- FADS3 (fatty acid desaturase 3)
- S100A2 (S100 calcium binding protein A2)
- XRCC6 (X-ray repair cross complementing 6)
- RAC2 (Rac family small GTPase 2)
- MTCP1 (mature T cell proliferation 1)
- BMP5 (bone morphogenetic protein 5)
- GLP1R (glucagon like peptide 1 receptor)
- TLR5 (toll like receptor 5)
- SERGEF (secretion regulating guanine nucleotide exchange factor)
- BIN1 (bridging integrator 1)
- KRT19P2 (keratin 19 pseudogene 2)
- ALOX5 (arachidonate 5-lipoxygenase)
- HOMER3 (homer scaffold protein 3)
- WWP2 (WW domain containing E3 ubiquitin protein ligase 2)
- ARHGAP33 (Rho GTPase activating protein 33)
- FBXO2 (F-box protein 2)
- DOK2 (docking protein 2)
- ZBTB22 (zinc finger and BTB domain containing 22)
- ANP32A-IT1 (ANP32A intronic transcript 1)
- H3C2 (H3 clustered histone 2)
- CLTC (clathrin heavy chain)
- CTSS (cathepsin S)
- ICAM1 (intercellular adhesion molecule 1)
- PKD1 (polycystin 1, transient receptor potential channel interacting)
- MAPK7 (mitogen-activated protein kinase 7)
- NF2 (NF2, moesin-ezrin-radixin like (MERLIN) tumor suppressor)
- S100A7 (S100 calcium binding protein A7)
- CD52 (CD52 molecule)
- RETREG1 (reticulophagy regulator 1)
- NADK (NAD kinase)
- GJB3 (gap junction protein beta 3)
- TNFAIP1 (TNF alpha induced protein 1)
- TRIM3 (tripartite motif containing 3)
- CCL27 (C-C motif chemokine ligand 27)
- CSNK1G1 (casein kinase 1 gamma 1)
- ME1 (malic enzyme 1)
- CSF1R (colony stimulating factor 1 receptor)
- SLC7A1 (solute carrier family 7 member 1)
- ARNT (aryl hydrocarbon receptor nuclear translocator)
- CLCN7 (Cl-/H+ antiporter 7)
- SIDT2 (SID1 transmembrane family member 2)

Decreased expression (98):
- ACADSB (acyl-CoA dehydrogenase short/branched chain)
- ADCY7 (adenylate cyclase 7)
- ALOX15 (arachidonate 15-lipoxygenase)
- ASAP1-IT1 (ASAP1 intronic transcript 1)
- BAHCC1 (BAH domain and coiled-coil containing 1)
- C11orf68 (chromosome 11 open reading frame 68)
- C5AR2 (complement C5a receptor 2)
- CAPN15 (calpain 15)
- CCDC121 (coiled-coil domain containing 121)
- CCN1 (cellular communication network factor 1)
- CD34 (CD34 molecule)
- CFD (complement factor D)
- CHAC1 (ChaC glutathione specific gamma-glutamylcyclotransferase 1)
- CHKB (choline kinase beta)
- CHST12 (carbohydrate sulfotransferase 12)
- CIDEC (cell death inducing DFFA like effector c)
- CLDN1 (claudin 1)
- CLGN (calmegin)
- CNGB3 (cyclic nucleotide gated channel subunit beta 3)
- CNKSR1 (connector enhancer of kinase suppressor of Ras 1)
- CSTA (cystatin A)
- CYP26A1 (cytochrome P450 family 26 subfamily A member 1)
- DGKE (diacylglycerol kinase epsilon)
- DYSF (dysferlin)
- ERN2 (endoplasmic reticulum to nucleus signaling 2)
- FAM204A (family with sequence similarity 204 member A)
- FBXL15 (F-box and leucine rich repeat protein 15)
- FILIP1L (filamin A interacting protein 1 like)
- FRMD1 (FERM domain containing 1)
- GALK1 (galactokinase 1)
- GNAT2 (G protein subunit alpha transducin 2)
- GNAZ (G protein subunit alpha z)
- GRAMD1C (GRAM domain containing 1C)
- GSAP (gamma-secretase activating protein)
- H2AC13 (H2A clustered histone 13)
- H2BC17 (H2B clustered histone 17)
- HCAR3 (hydroxycarboxylic acid receptor 3)
- HTR1E (5-hydroxytryptamine receptor 1E)
- IFI27 (interferon alpha inducible protein 27)
- IFI6 (interferon alpha inducible protein 6)
- IGSF1 (immunoglobulin superfamily member 1)
- IPO8 (importin 8)
- ISG15 (ISG15 ubiquitin like modifier)
- ITGA10 (integrin subunit alpha 10)
- KLF3 (KLF transcription factor 3)
- LOC729164
- LZTS3 (leucine zipper tumor suppressor family member 3)
- MACF1 (microtubule actin crosslinking factor 1)
- MBOAT2 (membrane bound glycerophospholipid O-acyltransferase 2)
- MICAL3 (microtubule associated monooxygenase, calponin and LIM domain containing 3)
- MPP3 (MAGUK p55 scaffold protein 3)
- NEAT1 (nuclear paraspeckle assembly transcript 1)
- NR1H3 (nuclear receptor subfamily 1 group H member 3)
- NT5DC3 (5'-nucleotidase domain containing 3)
- OAS3 (2'-5'-oligoadenylate synthetase 3)
- PEX26 (peroxisomal biogenesis factor 26)
- PHEX (phosphate regulating endopeptidase X-linked)
- PLCD1 (phospholipase C delta 1)
- PLEKHA6 (pleckstrin homology domain containing A6)
- POLL (DNA polymerase lambda)
- PRELID3A (PRELI domain containing 3A)
- PREX2 (phosphatidylinositol-3,4,5-trisphosphate dependent Rac exchange factor 2)
- PROS1 (protein S)
- PTPRS (protein tyrosine phosphatase receptor type S)
- QSER1 (glutamine and serine rich 1)
- RASSF1 (Ras association domain family member 1)
- RGS2 (regulator of G protein signaling 2)
- RLN1 (relaxin 1)
- RNPEPL1 (arginyl aminopeptidase like 1)
- ROBO3 (roundabout guidance receptor 3)
- RWDD3 (RWD domain containing 3)
- SCPEP1 (serine carboxypeptidase 1)
- SERPINE2 (serpin family E member 2)
- SIGLEC15 (sialic acid binding Ig like lectin 15)
- SLC12A8 (solute carrier family 12 member 8)
- SLC25A23 (solute carrier family 25 member 23)
- SLC47A1 (solute carrier family 47 member 1)
- SLC9A8 (solute carrier family 9 member A8)
- SLIT2 (slit guidance ligand 2)
- SNX15 (sorting nexin 15)
- STAG3 (STAG3 cohesin complex component)
- STEAP1 (STEAP family member 1)
- SYBU (syntabulin)
- SYT17 (synaptotagmin 17)
- TESC (tescalcin)
- TMEM121 (transmembrane protein 121)
- TMEM212 (transmembrane protein 212)
- TMEM242 (transmembrane protein 242)
- UCN (urocortin)
- VLDLR (very low density lipoprotein receptor)
- VPS39 (VPS39 subunit of HOPS complex)
- WFDC2 (WAP four-disulfide core domain 2)
- ZBED1 (zinc finger BED-type containing 1)
- ZNF16 (zinc finger protein 16)
- ZNF33B (zinc finger protein 33B)
- ZNF606 (zinc finger protein 606)
- ZNF747 (zinc finger protein 747)
- ZNF804A (zinc finger protein 804A)
